# LRRK2 MUTANT HUMAN GSE33298 SAMPLE 2039

Organism: Homo sapiens
Source: KEA3, kinase perturbations GEO library
Content: genes that change after a single kinase is perturbed (GEO study)

Genes (291):
ABLIM1 ACAT2 ACP6 ADI1 AEBP1 AMPH ANKRD7 ANO1 ANP32E APOBEC3B ARHGAP15 ARHGAP22 ARHGDIB ASPN ATP10D ATP6V0E2 ATP6V1G2 ATP7A BACE2 BEX1 BEX4 BNC1 BTF3P13 BTG2 BZW2
C1orf54 C21orf91 CACNA1A CADM1 CAND2 CASP1 CBR3 CCL2 CD14 CDH11 CEP70 CFH CFHR1 CHST15 CLC CLEC2B CNTNAP2 COL21A1 COL4A5 COL7A1 COLEC12 CORO2B CPNE1 CRIP1 CRYBG1
CSPG4 CTF1 CXCL1 CXCL2 CYB5B DEPP1 DHCR24 DHCR7 DKK1 DLEU1 DLEU2 DLK1 DMD DNAJC22 DNALI1 DUSP10 ECH1 EFHD1 EFNB2 EIF1AY EIF3CL EMCN ENPP1 EPHA4 ERAP2
EVI2A F2R FABP5 FAM149A FBXL14 FGD6 FHL1 FLI1 FLRT3 FOXF1 FOXM1 FUT8 FZD2 GARS1 GBP1 GBP2 GCNT1 GEM GIPC2 GLI3 GPX7 GRAMD1C GRP GSR GSTA4
GSTM5 GSTT2 GUCY1B1 HAS2 HCFC1R1 HLA-DPB1 HLA-DRB1 HLA-DRB5 HMGCR HOMER2 HOXC10 HOXD10 HOXD11 HPSE HS3ST3A1 HSPB3 IFI16 IFIT1 IL1RAP IL6 IL7 IL7R INSIG1 IRAK3 ITGA8
JCHAIN KBTBD11 KLKB1 KRT18 KYAT3 LACTB2 LDB2 LDHC LHX2 LIPA LMCD1 LOC730101 LPAR6 LRRN3 LSS LXN MAB21L1 MAFB MAGED4B MATN2 MCMBP ME3 MEIS2 MEST MFHAS1
MGP MLPH MMP3 MNS1 MOK MSMO1 MTUS2 MUC4 MX1 MYRIP NCAPD2 NDN NDNF NDP NEDD4 NES NETO2 NMRK1 NNAT NQO1 NR2F2 NRN1 NXN OLR1 ORM1
ORM2 OXTR PALLD PAQR5 PAX6 PCDH8 PDE1A PDGFC PDLIM1 PDLIM3 PENK PIMREG PLA2G4C PLAAT4 PLAC8 PLK2 PLPPR4 PMAIP1 POPDC3 POSTN PPIEL PRKAR2B PRSS23 PSG4 PSG7
PSMB8 PSMB9 PTGFR PTN PTPN20 PTX3 PYCARD RAB33B RAD51C RAMP1 RASGRP1 RBM47 RCAN2 RELN RHOB RIGI RNF128 RNF32 ROR2 RPGRIP1L RTP4 RUBCNL RUNX3 S100A3 SALL1
SALL2 SCD SCG5 SCN1B SCRN3 SDHA SELENBP1 SELENOP SERPINB7 SETBP1 SHROOM2 SIGIRR SLC16A5 SLC24A3 SLC38A6 SNCAIP SORBS3 SOS1 SOX11 SQLE ST3GAL5 ST6GALNAC5 STEAP3 STK26 STXBP6
SULT4A1 SYNPO SYNPO2L SYT11 TBC1D2 TBX3 TCIM TENT5A TESC TGFBR3 THNSL2 TIMM10 TJP2 TK1 TMEM100 TMEM35A TMEM97 TMSB15A TMSB15B TNC TNFRSF11A TOX TP53I3 TPD52L1 TPM2
TRHDE TRIL TRIM14 TRPS1 TRPV2 TWIST1 VCAM1 VWA5A WNT5A ZEB2 ZIC1 ZNF208 ZNF22 ZNF257 ZNF492 ZNF74
